Gene set: torasemide-2956
Species: Homo sapiens
Database: Enrichr library Old CMAP
Set type: genes differentially expressed after treatment with a drug or compound
Resource: http://www.broadinstitute.org/cmap/

Up-regulated or higher (100):
- ABCB6 (ATP binding cassette subfamily B member 6 (LAN blood group))
- ACVR2A (activin A receptor type 2A)
- AFF4 (ALF transcription elongation factor 4)
- AHCYL1 (adenosylhomocysteinase like 1)
- ALDH2 (aldehyde dehydrogenase 2 family member)
- AP5S1 (adaptor related protein complex 5 subunit sigma 1)
- APOE (apolipoprotein E)
- APPBP2 (amyloid beta precursor protein binding protein 2)
- AREG (amphiregulin)
- ARVCF (ARVCF delta catenin family member)
- ATP1B1 (ATPase Na+/K+ transporting subunit beta 1)
- BTD (biotinidase)
- BUB1 (BUB1 mitotic checkpoint serine/threonine kinase)
- CACNB1 (calcium voltage-gated channel auxiliary subunit beta 1)
- CAMKMT (calmodulin-lysine N-methyltransferase)
- CAPN3 (calpain 3)
- CD1E (CD1e molecule)
- CD70 (CD70 molecule)
- CDC42BPA (CDC42 binding protein kinase alpha)
- CDH6 (cadherin 6)
- DDAH2 (DDAH family member 2, ADMA-independent)
- DOCK5 (dedicator of cytokinesis 5)
- EDIL3 (EGF like and discoidin domains 3)
- EML3 (EMAP like 3)
- ETV1 (ETS variant transcription factor 1)
- EXD3 (exonuclease 3'-5' domain containing 3)
- FOXA1 (forkhead box A1)
- GABRA2 (gamma-aminobutyric acid type A receptor subunit alpha2)
- GLRX3 (glutaredoxin 3)
- HOXA4 (homeobox A4)
- HOXD11 (homeobox D11)
- HS3ST2 (heparan sulfate-glucosamine 3-sulfotransferase 2)
- HUS1 (HUS1 checkpoint clamp component)
- IGFBP5 (insulin like growth factor binding protein 5)
- IQCC (IQ motif containing C)
- IST1 (IST1 factor associated with ESCRT-III)
- KAT6A (lysine acetyltransferase 6A)
- KLHL36 (kelch like family member 36)
- KLK5 (kallikrein related peptidase 5)
- LOC100287076
- LSM4 (LSM4 homolog, U6 small nuclear RNA and mRNA degradation associated)
- MEFV (MEFV innate immunity regulator, pyrin)
- MLXIP (MLX interacting protein)
- MLXIPL (MLX interacting protein like)
- MPZL1 (myelin protein zero like 1)
- MR1 (major histocompatibility complex, class I-related)
- MRTFA (myocardin related transcription factor A)
- MTCL1 (microtubule crosslinking factor 1)
- MYH14 (myosin heavy chain 14)
- NCAPH2 (non-SMC condensin II complex subunit H2)
- NLRP1 (NLR family pyrin domain containing 1)
- NMT2 (N-myristoyltransferase 2)
- NUP50 (nucleoporin 50)
- OSGIN1 (oxidative stress induced growth inhibitor 1)
- OTUD4 (OTU deubiquitinase 4)
- PBXIP1 (PBX homeobox interacting protein 1)
- PDE12 (phosphodiesterase 12)
- PDLIM2 (PDZ and LIM domain 2)
- PDLIM7 (PDZ and LIM domain 7)
- PLA2G6 (phospholipase A2 group VI)
- PLIN2 (perilipin 2)
- PNPLA4 (patatin like domain 4, phospholipase and triacylglycerol lipase)
- PPIL2 (peptidylprolyl isomerase like 2)
- PRKCE (protein kinase C epsilon)
- PRORP (protein only RNase P catalytic subunit)
- PYGB (glycogen phosphorylase B)
- RAMP1 (receptor activity modifying protein 1)
- RGS10 (regulator of G protein signaling 10)
- RMND5B (required for meiotic nuclear division 5 homolog B)
- RUFY3 (RUN and FYVE domain containing 3)
- RYR2 (ryanodine receptor 2)
- SAA4 (serum amyloid A4, constitutive)
- SAMD4A (sterile alpha motif domain containing 4A)
- SCARB1 (scavenger receptor class B member 1)
- SCARB2 (scavenger receptor class B member 2)
- SCLY (selenocysteine lyase)
- SLC15A3 (solute carrier family 15 member 3)
- SLC1A7 (solute carrier family 1 member 7)
- SLC25A44 (solute carrier family 25 member 44)
- SLC5A2 (solute carrier family 5 member 2)
- SNX13 (sorting nexin 13)
- SOX12 (SRY-box transcription factor 12)
- SPN (sialophorin)
- SPRED2 (sprouty related EVH1 domain containing 2)
- STUM (stum, mechanosensory transduction mediator homolog)
- STXBP6 (syntaxin binding protein 6)
- SYN2 (synapsin II)
- TBCD (tubulin folding cofactor D)
- TGFBR1 (transforming growth factor beta receptor 1)
- TICAM1 (TIR domain containing adaptor molecule 1)
- TMCC1 (transmembrane and coiled-coil domain family 1)
- TNFRSF8 (TNF receptor superfamily member 8)
- UCN (urocortin)
- UGCG (UDP-glucose ceramide glucosyltransferase)
- USP53 (ubiquitin specific peptidase 53)
- YTHDC2 (YTH N6-methyladenosine RNA binding protein C2)
- ZFPL1 (zinc finger protein like 1)
- ZHX3 (zinc fingers and homeoboxes 3)
- ZNF518A (zinc finger protein 518A)
- ZNF710 (zinc finger protein 710)

Down-regulated or lower (100):
- KCTD13 (potassium channel tetramerization domain containing 13)
- ARFGAP1 (ARF GTPase activating protein 1)
- TWSG1 (twisted gastrulation BMP signaling modulator 1)
- EEF2KMT (eukaryotic elongation factor 2 lysine methyltransferase)
- GRAMD1B (GRAM domain containing 1B)
- TBC1D17 (TBC1 domain family member 17)
- CDKN2D (cyclin dependent kinase inhibitor 2D)
- ABCB4 (ATP binding cassette subfamily B member 4)
- IFIT2 (interferon induced protein with tetratricopeptide repeats 2)
- ING4 (inhibitor of growth family member 4)
- MYO19 (myosin XIX)
- MKNK2 (MAPK interacting serine/threonine kinase 2)
- SCML1 (Scm polycomb group protein like 1)
- TLR6 (toll like receptor 6)
- TRMT13 (tRNA methyltransferase 13)
- ARHGAP11A (Rho GTPase activating protein 11A)
- MANSC1 (MANSC domain containing 1)
- TAB1 (TGF-beta activated kinase 1 (MAP3K7) binding protein 1)
- TROAP (trophinin associated protein)
- YIPF3 (Yip1 domain family member 3)
- HSPBP1 (HSPA (Hsp70) binding protein 1)
- AKTIP (AKT interacting protein)
- S100A12 (S100 calcium binding protein A12)
- CES3 (carboxylesterase 3)
- TPM3 (tropomyosin 3)
- ITGB7 (integrin subunit beta 7)
- BOLA1 (bolA family member 1)
- MGAT4A (alpha-1,3-mannosyl-glycoprotein 4-beta-N-acetylglucosaminyltransferase A)
- UQCC1 (ubiquinol-cytochrome c reductase complex assembly factor 1)
- GLTP (glycolipid transfer protein)
- ANKRD13C-DT (ANKRD13C divergent transcript)
- ZNF281 (zinc finger protein 281)
- MAP3K20 (mitogen-activated protein kinase kinase kinase 20)
- H2BC15 (H2B clustered histone 15)
- RCBTB2 (RCC1 and BTB domain containing protein 2)
- KLHDC4 (kelch domain containing 4)
- GPR27 (G protein-coupled receptor 27)
- MAP3K8 (mitogen-activated protein kinase kinase kinase 8)
- SLITRK5 (SLIT and NTRK like family member 5)
- ACYP2 (acylphosphatase 2)
- MINDY2 (MINDY lysine 48 deubiquitinase 2)
- MX1 (MX dynamin like GTPase 1)
- ITGAX (integrin subunit alpha X)
- PMS2P2 (PMS1 homolog 2, mismatch repair system component pseudogene 2)
- DYRK3 (dual specificity tyrosine phosphorylation regulated kinase 3)
- RBM47 (RNA binding motif protein 47)
- QSER1 (glutamine and serine rich 1)
- USB1 (U6 snRNA biogenesis phosphodiesterase 1)
- FOSL1 (FOS like 1, AP-1 transcription factor subunit)
- ZNF76 (zinc finger protein 76)
- KPTN (kaptin, actin binding protein)
- TYW2 (tRNA wybutosine-synthesizing protein 2)
- LRRK1 (leucine rich repeat kinase 1)
- CIAO3 (cytosolic iron-sulfur assembly component 3)
- IKZF5 (IKAROS family zinc finger 5)
- SLC35H1 (solute carrier family 35 member H1)
- TRIM66 (tripartite motif containing 66)
- TRIM8 (tripartite motif containing 8)
- YY2 (YY2 transcription factor)
- RAB13 (RAB13, member RAS oncogene family)
- ARAP3 (ArfGAP with RhoGAP domain, ankyrin repeat and PH domain 3)
- BICRA (BRD4 interacting chromatin remodeling complex associated protein)
- THRAP3 (thyroid hormone receptor associated protein 3)
- KLF13 (KLF transcription factor 13)
- ACVR2B (activin A receptor type 2B)
- GNG11 (G protein subunit gamma 11)
- KIF20A (kinesin family member 20A)
- PIR (pirin)
- SPATA7 (spermatogenesis associated 7)
- ASB13 (ankyrin repeat and SOCS box containing 13)
- CEL (carboxyl ester lipase)
- SERINC5 (serine incorporator 5)
- RPL23AP32 (ribosomal protein L23a pseudogene 32)
- NOC4L (nucleolar complex associated 4 homolog)
- RIPK1 (receptor interacting serine/threonine kinase 1)
- THEM6 (thioesterase superfamily member 6)
- IL11RA (interleukin 11 receptor subunit alpha)
- TSPAN5 (tetraspanin 5)
- ADGRE2 (adhesion G protein-coupled receptor E2)
- CST3 (cystatin C)
- IFI6 (interferon alpha inducible protein 6)
- MED9 (mediator complex subunit 9)
- GID4 (GID complex subunit 4 homolog)
- CDKN1A (cyclin dependent kinase inhibitor 1A)
- DTX4 (deltex E3 ubiquitin ligase 4)
- SIPA1 (signal-induced proliferation-associated 1)
- RHBDF1 (rhomboid 5 homolog 1)
- H2AC8 (H2A clustered histone 8)
- CTDNEP1 (CTD nuclear envelope phosphatase 1)
- BCORL1 (BCL6 corepressor like 1)
- NCS1 (neuronal calcium sensor 1)
- SEMA3G (semaphorin 3G)
- ULK1 (unc-51 like autophagy activating kinase 1)
- BHLHE41 (basic helix-loop-helix family member e41)
- CRYZ (crystallin zeta)
- TNFRSF10D (TNF receptor superfamily member 10d)
- PLEKHA5 (pleckstrin homology domain containing A5)
- MTCP1 (mature T cell proliferation 1)
- MCOLN1 (mucolipin TRP cation channel 1)
- DOCK4 (dedicator of cytokinesis 4)
